Organism: Homo sapiens
Source: Enrichr library LINCS L1000 Chem Pert Consensus Sigs
Set type: genes differentially expressed after treatment with a drug or compound
Resource: https://maayanlab.cloud/sigcom-lincs/#/Download

Up-regulated or higher (248):
RPS4Y1, GCH1, MS4A1, TNFAIP2, KMO, DHCR24, PSMC3IP, TSPAN4, FCN3, NES, MAMLD1, LRIG1, UMOD, S100A12, YME1L1, ACAA2, CCL21, XPO7, KDM3A, S100A9, GABRP, RNF167, DYNLT3, FAM171A1, ENG,
MRPS30, MCL1, DKK1, LDB2, SPAG16, GSTA4, CYP1B1, SLIT2, GSTA1, SMS, ACAT2, HSD17B11, DNASE1L3, S100A7, ECM1, HERC5, TAF1D, LPXN, FOLR1, EFEMP1, BST2, C7, REEP1, CLU, SMCO4,
BLNK, SHCBP1, FBLN5, ITFG1, DHTKD1, ID4, GGH, MOXD1, RAMP3, CDH2, EDEM1, TACC1, JAM2, EIF2S3, MDFIC, L1CAM, CACNA2D2, CXCL12, SCGB1A1, ALDH6A1, ERG28, ADAR, FGFR3, LRRN3, CDC42EP3,
SV2C, CLIC5, CD48, DRC9, PODXL, C2CD5, UNC119B, GABARAPL1, WT1, MYH10, BASP1, AGO2, NUDT9, HEG1, ABCB1, FCGR3B, NXN, CASP2, BDH2, FDPS, PCSK1N, MLF1, CD59, CYP51A1, UBQLN2,
ZBTB18, DPEP1, RRAS2, CETN2, CELSR2, PXDN, THY1, LPIN1, QDPR, WDR48, F3, FGFR4, CCNB2, DMAC2L, LRRC17, SFRP1, C4BPA, LTBP2, DALRD3, SDC1, CRIP2, SP110, SST, SCARA3, IKZF1,
SLPI, OPN3, LRP4, WIF1, EIF1AY, PIK3CD, LMCD1, TMEM123, TOX, CES1, CRNKL1, MAN1C1, TXNDC9, SCNN1B, HERC6, SLC27A2, DLGAP5, CLIC4, BCAT1, BGN, S100A8, DLD, AUTS2, SOX9, SLC1A1,
ATP2B1, AFF1, GPD1L, AHI1, MSMO1, RAB11FIP1, IRF8, ANOS1, TSPAN31, CALB1, ENPP2, ARPP19, CSGALNACT1, PDCD4, CACNA1D, GATA6, CLIC3, MED17, TSPYL4, TM4SF1, PENK, MEIS1, NDNF, SQLE, KDM5D,
CARHSP1, CEP57, ACKR1, IDS, PAPSS2, CYBRD1, ALCAM, RDH11, TIMM22, ADH1B, EPCAM, DPYSL3, FSD1, VIM, CDKN1B, NTS, VWF, PRPS2, USP7, RABGGTB, P4HTM, ATP6V1H, PPP1R7, ATRN, ATP6V1D,
TIAM1, SFTPC, VTCN1, ELK3, MTMR2, UPK1B, SNAP25, VPS35, KIF23, MYO5C, PTPRO, AGTR1, RAD51AP1, TMSB15A, EFHD1, DDX3Y, FBP1, BICC1, ALDOB, AQP3, RAB3B, CHRNA3, DAPK1, TGFBR2, OLFML3,
DHCR7, TNC, CHGB, KCNS3, ABAT, IFIT1, LDLR, NETO2, CYB561, CADM1, RGS4, MICAL2, FYCO1, GNAI1, FXYD6, CYP4A11, PDE2A, NEFM, CTSC, PASK, HMGCS1, EPAS1, HIP1

Down-regulated or lower (245):
ACAD8, ACKR3, ADH5, ADORA2B, ADRM1, AHNAK, AKAP12, AKR1C2, ALDH1L1, ANGPT2, ANGPTL2, ANGPTL4, ANPEP, ANXA1, APBB2, APIP, ARG2, ARHGAP6, ASS1, ATP1A2, ATP1B3, ATP5MG, ATP9A, BHMT2, BPGM,
BSG, C3, CA2, CAV2, CCDC86, CCL20, CCL4, CD40, CDA, CDC20, CDH19, CHKA, CHST11, CHST2, CIAO3, CKMT2, CKS2, CLCA4, CLEC11A, CLEC2B, CLTB, COL15A1, COL1A2, COL3A1, COL5A2,
COTL1, CRK, CRYAB, CSAD, CST1, CSTA, CTSK, CXCL14, CXCL3, CXCL5, CYB5R2, CYCS, CYP26B1, CYP39A1, DDX42, DHRS2, DIRAS2, DLK1, DNAJA3, DPP4, DSC3, DUT, E2F2, ECM2, EGLN3,
EIF3B, EN1, ENPEP, ENPP4, EPS8, ESM1, EVI5, FABP4, FADS2, FAM169A, FCGBP, FGL2, FRZB, FUT9, GABRE, GALNT6, GDF15, GJA1, GMPR, GNAQ, GNAS, GOLGA8H, HBD, HBEGF, HEBP2,
HMG20B, HOXB6, HOXB7, HOXC10, HPGDS, HSDL2, HSPA4L, HSPA8, IDO1, IL13RA2, IL1RN, INAVA, IQGAP2, ITGA6, ITIH5, JCHAIN, KIF2A, KLHL21, KLK11, KRT1, KRT14, KRT16, KRT17, KRT19, KRT23,
LAMA4, LAMB3, LCP1, LIMA1, LPAR6, LRRC1, LSM5, LY6D, MAF, MAGEA3, MAGEB2, MEOX2, MFAP5, MFNG, MMP1, MMP28, MRPS2, MSMB, MSX1, MYOF, NACC2, NDUFS4, NEFH, NFE2, NHERF1,
NID1, NID2, NOP10, NPTN, NPTX2, NR4A2, NRCAM, NRN1, NUDT4, NUSAP1, OLFM4, OSR2, OXR1, PAGE4, PAN2, PDHX, PFKP, PHKA1, PIEZO1, PLA2G2A, PLAAT4, PLEKHB1, PLEKHM1, PMP2, POU2AF1,
PPARG, PPFIBP2, PPIF, PRAME, PRC1, PRKACB, PROCR, PTP4A3, PVALB, RCAN2, RCBTB2, RETREG1, RGS1, RHOBTB3, RND3, RNF128, RPN2, RTN2, RTN3, RUBCNL, S100A10, S100A2, S100B, SELENOW, SEMA3C,
SERF2, SERINC5, SERPINB5, SERPINF1, SIX1, SKAP2, SLC26A2, SLC26A3, SLC2A5, SLC6A8, SMTN, SNAP23, SNX10, SORD, SPINK1, SPINK4, SPON2, SPP1, SRM, SSX1, ST6GALNAC2, STEAP1, STK10, STK3, SV2B,
TARBP1, TF, TFPI2, TIMP3, TMEM258, TNFAIP3, TPD52L1, TRPM4, TRPV2, TUBB2A, TYMS, VAMP5, WASHC4, WDR41, WIPI1, YBX3, YWHAH, ZBTB20, ZFPM2, ZNF721

Gene list: Pravastatin-Lactone
